Organism: Homo sapiens
Source: Harmonizome dataset LINCS L1000 CMAP CRISPR Knockout Consensus Signatures
Set type: gene perturbation
Association: gene-gene associations by differential expression of gene A following perturbation of gene B
Measurement: gene expression by L1000 assay

Increased expression (249):
GNAS EIF1AY KDM5D MBD1 JCHAIN CXCL12 ALCAM TM9SF3 MT1F GLOD4 LYZ EIF5A FHL1 MT1G RPS4Y1 IGFBP5 LUM FABP7 GOLGA8A CPE ALOX5 MAGEA3 DCN MT1X GRIA2
UGT2B28 NEBL NMU H1-0 MYBPC1 MT1H CA2 DPYSL3 ID1 SOX11 MME DNAJA3 SCG5 SLC39A4 SFRP1 MT1HL1 HBB SERPINA1 ID4 NTRK2 PRDX3 FCER1A GREM1 MT2A MUC5AC
MYBL1 IFRD2 PCP4 LRIG1 GATM VEGFC USP9Y DNAJC12 ABAT MXRA7 MT1E DSP GNG11 CHPT1 EPCAM SORL1 BMP7 DDX3Y MFAP5 HHEX IMPDH2 PTPRN2 E2F2 LGALS3BP TACSTD2
ACTB F5 TOX TPM2 ARL6IP1 SLC39A14 SPARC PLSCR1 OXTR GABRP HMGCS2 ANXA1 HGSNAT HEY1 COL6A1 IGF1 GPD1L CD40 COQ8A PRKCA KRT18 RNASE6 TBL1XR1 PBX1 GLUL
MBOAT2 SUCLG2 VCAN ADAMTS5 PDZRN3 RNF130 GALNT3 NPY1R CADM1 PPP3CA THYN1 ZDHHC6 MT1M PHYH GSTM3 NCOA4 APLP2 DCXR SCN3A DKK1 CSTA TSPYL5 DHRS1 DPYD CPS1
ARNT2 HIGD1A ANO10 CCL21 CTSE HELLS KCNJ16 ATRAID MOXD1 CASP2 ZFPM2 MAF ALDH1A1 CPVL ESD KRT7 ATP9A CCNG1 FZD6 POLR2I TNFSF13 RPS5 CLIC3 MSLN MYH2
PRPSAP1 RASA4 EEF1A2 ST14 SLC25A14 LTF PRKD1 KRT19 PFDN5 GLUD1 SPHK1 PLN BTF3P11 PDIA3 ABHD3 FGF13 PDE8B ATAD2 USP11 GALNT12 PDGFRA FXYD3 FHIT MRPL40 TRPS1
PCSK1 TLE4 EEF1D GSTT1 WNT5A SLC4A4 AKR1B10 MLF1 SET TESC UGP2 CD36 TFPI EAPP XRCC5 ATP5PD PDCD4 KLHL41 TPD52L1 CNN1 FAM162A FBXO21 PDLIM5 VDAC3 TYRP1
CYBRD1 MRPL19 TFF1 MAGEA12 SLC2A10 SERPINB5 GREB1 CCT4 SLC25A3 KYNU UQCRC1 TM4SF4 DUT RAB40B PSIP1 TIMM9 IDH1 SULF1 EGR2 GLUD2 SYNM HSPB7 CFD DHTKD1 TMT1A
MAT2B CMPK1 LEPR C1R PLA2G4A KRT8 TNNC1 MYL2 NFASC MNDA ELF5 ADAM12 CD200 P2RY13 SLC25A15 MB LMO2 LMCD1 PSMC3 ZNF652 PADI2 GIMAP6 PDE4B KIF11

Decreased expression (250):
SMC1A NVL NEFH CDH3 XIC DNMT3A H1-2 DEGS1 GPRC5A KDM6A EIF1AX DAPK1 MBL2 PUDP ARHGDIB CD9 PIR NRIP3 PTK2 IGF2BP3 LCN2 TOX3 EZR CHST1 PROM1
TNFSF10 CXCL1 TRIB2 IL6R BIN1 FN1 HIP1 KIF1A CNIH4 HOXC10 HMOX1 CAV1 ABCG1 HSPB8 HTRA1 LPCAT1 MMP10 MGLL PXN CYP4B1 YBX3 ZNF423 PKM S100A9 RHOB
THBS4 SERPINH1 ADGRG2 NFATC3 FHOD3 CNN3 COMP CCN2 CELF2 SPRY2 ARHGAP29 ADGRF5 COXFA4L2 SLC75A1 CD58 PKP2 SLC39A6 LBH STX3 EMP3 ADORA2B HP CXCL8 CPM SYNJ2
HOMER3 WSB1 CXCL3 CYP26B1 MSN DDX39A SLC35F2 RBPMS ANGPT1 CTSD TIGAR UGCG UBE2G2 MYO1B WASL PELI1 CCND2 IPO13 SYBU NSG1 MYCN CASP10 JAK1 TSPAN12 PTK2B
FOXD1 ELN RNF19B CEACAM6 ENC1 BCL3 BPGM MYLIP MTA1 STS BRD2 HSPA4L PIEZO2 SWAP70 ASS1 SPART FNDC3B PROCR SPAG1 LTBP1 CRABP2 THBD MICAL1 KAZN BASP1
MYO6 PHLDA1 AMOTL2 CCL20 SERPINB3 RGL1 TOR4A NDRG1 UEVLD TIMM22 LITAF ST6GAL1 PLXNA1 AHNAK2 USP9X CGA COL21A1 EYA1 BCAR3 RAB9A HAUS3 FXYD2 MMP9 EFNA1 SNCA
ATP2B2 TTC39A KRR1 THBS1 ZRSR2 ESR1 MPZ CRY1 SLC3A1 CITED2 ITGB1BP1 PFKL FHL2 HPSE TKTL1 SPRY4 ARSL RRAD SEPTIN10 EMP1 AEBP1 HLX CA12 NOTCH3 AQP3
IER5 RAPSN LYRM4 CYP2B6 POLR3G ALAS1 ZCCHC8 RIT1 CASP1 DACH1 KLK6 CYP1A1 DUSP5 S100A10 SHB BYSL JARID2 SIK1 USP3 SLC27A2 LRP4 SHROOM2 CPSF4 GATAD2A DCLK1
MAP3K9 IGSF3 NETO2 ARAP3 AHCYL2 CRK IFRD1 DDX3X RALA PHACTR1 GLTP KDM5C IGF1R ASPA L1TD1 AMPD3 SLC7A11 NINJ2 RPS6KA5 CRIM1 ZW10 RFTN1 NCOR2 SIX2 PHLDA3
NUDT4 H2BC5 PXDC1 PPP1R15A CLDN1 PFKFB3 TUBB2B HOXC6 SYNE1 GALNT14 GRWD1 ITM2C CLCA4 ANGPTL4 GUCY1B1 CAVIN1 UPP1 SNX7 RIPK4 PRSS23 SERPINB4 CEACAM1 SERINC5 ELK3 DDIT3

Gene list: TMPRSS9
transmembrane serine protease 9 (NCBI Entrez Gene Database, 360200)
Link: https://ncbi.nlm.nih.gov/gene/360200
